Cell-essential genes in WM115
Homo sapiens, BioGRID ORCS

To identify gene hits at an FDR < 0.05, ORCS estimated FDRs for the CERES Avana dataset using customized gold-standard positive and negative sets of genes. The custom positive set included genes essential in at least 90% of cell lines in both the CERES Avana dataset (PMID:29083409) and the 10 lines included in Bertomeu et al. (PMID:29038160). The custom negative set included genes essential in zero cell lines from one of the two datasets and in <=10% of the other dataset.

Cells: WM115 (Melanoma Cell Line)
Setup: Timecourse, 21 Days
Phenotype: cell proliferation
Library: Avana (CRISPRn, knockout, Cas9)
Format: Pool, negative selection
Genes scored: 17670
Analysis: CERES
Hit criterion: Score.2 (FDR) < 0.05
Study: Meyers RM (2017), PMID 29083409

Hits (1583):
RAN, RACK1, RPL37, RRM2, ATP6V1B2, POLR2L, RPL23, BUB3, MYC, DPAGT1, RPL9, RNPC3, PSMD14, EEF2, RPL12, NCAPG, RPL4, PSMB3, FARSB, RPS6, MED30, POLR2J, TBC1D3C, PSMA3, PSMB6,
CHAF1B, SNRPA1, TXNL4A, CDC123, SRSF7, SS18L2, CDCA8, SNRNP200, SFPQ, AIRIM, DBR1, KIF11, RPS20, YARS2, EIF2S1, RNGTT, RPS13, RRM1, ATP6V0C, H3C15, POLR2D, GINS2, HSPE1, ORC6, INTS3,
HNRNPK, SNRPE, SRSF2, YRDC, RPS11, SYS1, RPL11, FAU, ZMAT2, NIP7, WEE1, RPL8, RPA2, DTYMK, SF3A1, GEMIN5, RUVBL1, DAD1, DDX41, PSMD7, COPB1, TARS1, VPS25, DNAJC9, SOX10,
POLE2, RPL10A, VHL, RPLP0, ALG2, CCND1, CDC45, WDR82, INTS6, PCNA, SF3B4, PSMA1, RPS29, NCBP2, DONSON, PUF60, RPS8, CDK7, SNAPC1, SNRPF, AFG2B, MED11, SRBD1, SMG1, HSPA5,
CIAO3, CDC23, TXN, PSMA6, WDR75, SNRPB, WBP11, SNAPC3, RPS3, PRELID1, CTCF, DDB1, WDR43, ATP6V1A, SMC4, SAP30BP, ZPR1, CDC7, POP5, RPL36, ELOB, MMS22L, UTP4, UBE2M, EXOSC8,
CDC20, RFC3, WDR74, SRSF3, XRCC6, POLR2I, EIF3E, PSMB4, SNRPD1, CCNA2, LRR1, PSMA5, POLR2C, EIF6, CDC27, SARS1, NFS1, RPS16, TINF2, EIF5, RPL31, PLK1, NACA, CDK1, CDC42,
DUT, KPNB1, RPL24, CDC5L, SPC24, CFAP298, PSMD6, SMU1, ZNHIT2, PDCD2, RPL27, ANKLE2, SF3B3, RACGAP1, COX7C, RPL5, RPS9, LSM2, ETF1, RPL17, SEC61A1, RPL13, CCT3, HAUS1, PSMG3,
PCF11, SF1, COPS6, RPAIN, RBM22, PSMC5, CPSF4, POLR1C, EXOSC6, DDX49, PRPF38B, PRPF8, THOC1, RPLP2, CDC16, RBM39, EXOSC4, MARS1, POLD3, COPS5, YARS1, SBDS, NELFB, TRMT112, EIF3A,
BRF2, SUPT6H, HSPA9, RSL24D1, TAF8, DDX56, CNIH4, ARMC7, DNAJC17, PSMA7, TBC1D3H, HNRNPC, DTL, NDC80, MRPL57, RPS15A, AARS1, MARS2, PCBP2, LTO1, NEDD1, CHEK1, ESPL1, ST20-MTHFS, USP7,
LUC7L3, RPL7, RPL18, PSMD3, SUPT5H, CIAO1, PAFAH1B1, RPS19, AURKB, PCBP1, GTPBP4, RABGGTB, FMC1-LUC7L2, RPL6, SASS6, POLR3A, POLR3K, CDAN1, RPS25, RBM8A, BIRC5, DHX33, CRKL, NCAPD3, VCP,
PHF5A, DYNLRB1, INTS11, CIAO2B, EIF3H, SNW1, PFDN6, UTP15, RAD21, RPL32, SF3B5, EIF4A1, FXN, CPSF1, RPS28, NDUFB6, XPO1, TMED7, PRPF19, CLNS1A, ATP6V0B, RPL19, GUK1, RMP64, MRPL21,
MAT2A, RBM25, PSMB5, DHX37, DNM2, RPL27A, RPS18, SMC2, EIF3CL, RPS27A, RPS3A, CDT1, RPS24, YPEL5, CCDC86, SNAPC5, SNAPC2, KIF23, MTBP, KRI1, PSMC3, CCT4, PPWD1, EIF3G, GTF2B,
UTP20, RPL7A, NUP43, PFDN2, POLR3H, SF3A2, SSRP1, URI1, THAP1, TERF1, URB1, INTS9, KTI12, TANGO6, EEF1A1, H3C13, SNRPD2, RPL18A, CYC1, BUD31, GINS3, SNUPN, GSPT1, TRAPPC8, SRP72,
SNU13, PRELID3B, SF3B1, IPO7, NUS1, SMN2, PSMC2, RAD51D, SUPV3L1, KANSL3, PRIM1, RPP21, KARS1, XRN2, U2AF2, GINS1, SNRNP27, RPAP1, SLC7A6OS, OSGEP, TAF6, SMC3, DDX47, H2BC13, MCM4,
POLR2K, RRP15, POLR2A, MED8, PLA2G10, MASTL, CENATAC, MIS18A, PRPF31, RPL23A, PAM16, NOL10, MED1, MCM7, LSG1, ATP1A1, RPS17, FCF1, COPG1, RPL14, LETM1, ACTL6A, TAF5, ROMO1, PMPCB,
TRRAP, MDM2, COPB2, COPA, INTS4, INTS5, MTREX, TCP1, FOXD4, ATP2A2, COG3, ANAPC11, COX17, MRPL12, DYNC1H1, XAB2, DCTN6, TICAM2, PMF1, RABGGTA, FBL, CDC6, MAK16, IK, ATP6V1F,
RRS1, ATRIP, USP5, MRPS23, NOP2, GTF2A2, CNOT3, NUDT21, PSMG4, CENPK, MED17, LONP1, GTF3A, PSMA2, ATR, SSU72, TONSL, FAM86B1, TRNT1, PSMD4, CHAF1A, NCAPG2, PPP2R1A, RPL35, HARS2,
POLR2E, RPS2, MED22, CHMP6, TUT1, CLTC, MCM5, NSF, RPS19BP1, U2AF1, TRAPPC4, H2BC11, CHORDC1, WDR46, DHX8, MTOR, CHD4, CACTIN, TUBGCP2, MED6, SART3, NVL, TIMELESS, SOD1, RGPD6,
NUP88, NDUFB10, TOP2A, RPL15, DUSP4, SAE1, ATP6V1G1, CRNKL1, CARS1, PELP1, DDX55, HSPD1, TRIAP1, HNRNPH1, DDX23, GPS1, RSL1D1, TUBB, ANAPC4, RPS12, ELP5, CHERP, UBR5, SDHD, MED10,
MCM2, ISCA2, SMARCB1, ANKRD20A2P, MRPL41, EIF2B3, CEP43, OR4F4, RNMT, TSR1, SAP18, TPX2, NOP16, PSMC6, PWP2, PSMA4, SPOUT1, SF3A3, YKT6, EBNA1BP2, H2AC20, SRSF11, SLC39A7, EIF3F, UBL5,
HARS1, LYRM4, PSMD12, WNK1, NEDD8, PSMD1, IPO9, YJU2, ALG11, GNL2, VPS41, SLU7, MRPS11, SNRNP25, PRPF3, PAK1IP1, SRFBP1, SEC13, RPA3, ATP5ME, NAA15, ELP6, NOP10, CRCP, SNRPG,
DHPS, CDK2, BUB1B, RPS15, MAD2L2, RPA1, MICOS10, PDAP1, KCMF1, POLR3B, CHMP5, HNRNPU, XRCC5, ZNF830, POLR1F, PPA1, SGF29, NUP93, RRN3, NOC4L, CCT2, RPSA, PHB1, NUDC, TAMM41,
CDK9, ISCU, DPH3, NDUFS1, TTC27, LSM8, GPN3, DCTN5, ARIH1, GPN2, FERMT2, TOMM22, ALDOA, THOC7, SENP6, CHCHD1, DCLRE1B, TTC1, EXOSC10, PPP1R10, CIAPIN1, ELL, PRPF38A, PHB2, MDN1,
STX5, NELFA, ZMYND8, RPP30, KRR1, GPN1, TERF2, ATP5F1B, GRPEL1, EWSR1, ANAPC2, NUTF2, RAD9A, WDR77, NAPA, NARS1, PSMD2, BRAF, POLR2H, RPS5, ESF1, HEATR1, POLR2B, SNRNP70, NDUFAB1,
EIF4A3, RBBP5, SBNO1, HOXC10, TOP3A, PSMD11, WDR5, RUVBL2, CAPZB, TNPO3, VARS1, MRPL33, MRPL4, MRPS5, ECD, SART1, NUF2, RFC2, RPP40, MNAT1, PRC1, CTDP1, ZBTB11, NDUFS5, RNPS1,
RIOK2, PPP4C, MIS18BP1, DDX42, PMPCA, ERH, CHMP4B, NDUFB4, CCT5, GTF2E1, EMC3, SPC25, U2SURP, TMA16, EEF1G, HYOU1, IMP3, NCBP1, PPP1R2, POLD1, LRPPRC, PDCD11, UFD1, ALG1L1P, PDRG1,
MTPAP, PRPF6, SPCS2, PSMB2, SRP54, CHMP2A, NOP56, POLR2G, INCENP, SLC25A3, ATF4, TADA1, CSNK2B, RRP12, NBPF11, HMGCR, SMG5, EIF3B, BYSL, COQ4, ARGLU1, TIMM10, POLE, PLK4, EIF4E,
DERL2, CENPW, ARL2, UQCRH, INTS7, HMGCS1, FNTB, RBBP6, NSA2, HECTD1, SNRPD3, DHX15, PSME1, PPP1R8, CINP, DNAJC8, RPN2, NOC3L, NIFK, RAE1, SON, ECT2, MED19, BANF1, GTF2F2,
WDR18, RPL34, TARS2, BRCA1, MLST8, RPS14, LSM7, SEM1, MRPS16, POLR1A, BMS1, SHQ1, TRAPPC3, FAM25G, NOL6, KANSL2, ELP1, LAMTOR4, MED26, PYROXD1, ARF4, NOL9, DDX59, PSMD13, TTI1,
MRPS21, TBCB, VPS33A, H2BC6, RFC5, EIF3D, ACD, MED28, EMC7, MRPL43, MOCS3, ZFC3H1, MVK, UBA2, IMP4, TOPBP1, PPP4R2, QARS1, UQCRFS1, NMT1, NUCLEOLIN, NPAT, TELO2, MRPS24, ALG14,
USP36, FBXO5, SNIP1, NOP9, NAF1, MRPL49, CPSF2, TAF7, GSTT2B, EGLN1, MFAP1, C19orf53, IPO13, VMA22, SPCS3, ACTR8, ARCN1, VPS51, POLR1B, DHDDS, NDUFA2, NRDE2, IARS1, AURKAIP1, ZNHIT3,
MCMBP, VPS13D, PLRG1, ELP3, MAGOH, ARGFX, IARS2, SF3B2, NHLRC2, RPL41, NUP85, MPHOSPH10, TRAPPC1, RPN1, COX11, BUD23, MMS19, TLN1, TAF1C, MKRN1, COASY, H2BC18, PTCD3, AKIRIN2, MANF,
ALG1, AURKA, RBBP8, GTF2A1, SNF8, GINS4, TSEN54, VMA12, ZNG1B, PRKRA, RCC1, CLP1, NLE1, OTOP1, ZNF207, PPIA, NMD3, TIMM23, TPT1, EIF2S2, GTF2E2, PPIH, SUPT16H, SRP19, CCNH,
EEF1B2, PAF1, COA7, CPSF3, WDR12, RPL28, RPL26, GRB2, H3-3A, UTP3, NDUFAF8, EEF2KMT, GLE1, HAMP, CKAP5, EIF4G2, TICRR, RPL36AL, BOP1, STRAP, RPL37A, YBX1, PPP2CA, DR1, ACTR2,
PPIL4, CNOT9, MRPL27, ZEB2, ARFRP1, SETD1A, NUBP1, MRPL16, TBCC, 729574, RPS23, RICTOR, CNOT2, AQP7, UBTF, MRPL53, DDX21, RBM17, NFYB, WDR55, POLR2F, THOC3, DDOST, BOLA2, KIN,
RARS2, RUMY2, RHOQ, ATP5F1C, BRF1, EIF4B, EXOSC3, NOTCH2NLA, HNRNPM, EIF3I, OR4F21, SDE2, ZMAT5, UBR4, FEN1, MIMS1, NOP58, SRCAP, SCAP, FANCF, NFYC, CWF19L2, RBM28, PTK2, GALP,
RPL3, CEP131, UBC, HIRA, ATP5F1D, SRP14, IFITM2, PFN1, TFIP11, ALYREF, ELOA3BP, CSTF3, ANAPC5, WARS1, WDHD1, NAGLU, NPIPA1, BRD4, TOMM40, ABCE1, MRPL32, COQ2, ICE1, NUP205, EIF1AD,
ABCB10, DDX10, SIN3A, SNRPC, BRIX1, NUP133, SNRNP35, WDR1, TTI2, PAXBP1, EXOSC1, RAD51, CEP192, GJA3, NOP14, AHCY, CYCS, UTP18, NAE1, PPAN, CUL2, UPF2, METTL16, RBMXL1, PRPF4,
HYPK, MRPL10, GOLGA8K, CSTF1, DYNC1I2, EIF2B2, TTK, NAA50, HINFP, FIP1L1, SMG6, VPS28, RBM14, PI4KA, RAD17, SUGT1, COPS8, AHR, CYB5R4, TUBGCP3, H2AC4, ELAC2, TBX2, YY1, RPS7,
SEH1L, RPTOR, NSMCE3, TTF2, NUP107, MRGBP, RPP14, TAF10, JAZF1, HMGN2, PDS5A, MED18, H2BC4, EIF3M, CENPH, TRAPPC11, CMTR1, GRWD1, CDC37, DPM2, ATP6V1D, HAUS3, MED9, HSPE1-MOB4, TOR2A,
GEMIN6, MTRNR2L8, COX5B, PABPN1, COX5A, ZNF559, MCM3AP, TSEN2, PPP1R7, TADA2B, SERBP1, VIRMA, NPB, UPF1, ISY1, CLSPN, GMPPB, CLK2, OSTC, NXF1, BARD1, AFG3L2, METAP2, UQCRC1, LIMS1,
CMPK1, COPS4, RBAK-RBAKDN, ATL2, MRPL13, PPARGC1B, BCLAF1, RPL38, MED21, LPA, GGPS1, TSG101, PPIL2, PPP1R15B, DSN1, DDX24, RBM42, CENPN, GAPDH, SOD2, DARS1, FDX1, BORA, DENR, TBL3,
SMNDC1, ACTR10, SNRNP40, WASHC5, ADSL, RIC1, CDK4, NOB1, TUBGCP5, C12orf56, PTPA, WDR48, PNKP, GTF2H4, SYF2, SACM1L, DCTN2, IFITM3, EIF1, DMAP1, TSFM, SKP2, GARS1, ZNG1C, PKM,
MRPL38, STIMATE-MUSTN1, MRPS30, ZNHIT6, EIF5A, CHMP1A, AFG2A, ABCF1, TMEM258, NDOR1, UBE2Z, EARS2, H2AC12, SURF6, MAX, UQCC2, NCAPD2, SEC63, RFT1, HAUS6, EXOSC5, CUL1, XPO5, UBE2E3, NUP54,
TIMM22, PRRC2A, WDR3, EPRS1, BANP, DDN, RPF2, MRPL23, GFER, ZSWIM7, MAPK1, BUD13, TBCA, PELO, WDR33, GNB1L, MAU2, ATP5MF, AP2S1, DNM1L, RANGAP1, WDR83OS, NPLOC4, UBA3, C1QTNF4,
POLRMT, PTPMT1, STAT5A, PYM1, HSD17B12, SARS2, GGTLC2, UBE2I, H2BC14, DDX27, NASP, PRMT1, RBM19, ZBTB35, POTEG, STARD7, NDUFS2, EFTUD2, MRPL39, TAF1D, SRSF10, SNAP23, SRSF1, RPF1, AK6,
GBF1, ACTR1A, CHCHD4, RBBP4, RRP7A, PGAM1, MRPS31, KRT6A, SIGMAR1, ABHD11, MRPL50, NDUFA6, NRBP1, THG1L, NOL12, SUPT4H1, KAT8, SUGP1, LRRC37A3, NUP153, CDC73, USPL1, SYMPK, TIMM44, POLR3F,
ZBTB17, CYP27B1, EIF3J, C8orf33, HMGB1, CTU2, PABPC1, DCTN3, ZWINT, RNF4, UBE2H, ABCG1, C1D, MRPL36, DDX54, FAF2, NDUFA11, DNAJA3, REV3L, UQCRB, TFAM, RIOK1, NDUFS3, CCDC59, LINC03124,
RBM48, POLA2, MED7, ZNF816-ZNF321P, ZNF574, COPE, RPE, TADA3, RTCB, SFSWAP, KRTAP4-2, CWC22, RPS27, ZSCAN20, PPP6C, UQCRC2, TPR, PPP2R3C, SLC1A5, PREB, TARDBP, LSM3, ACTR6, CCNL1, WDR70,
YEATS2, MRPS6, H2AC8, MRPS18B, PRMT5, GET3, ZC3H8, SAP130, ORC1, NIPBL, ZNF283, NFKBIE, DDX20, UBE2D3, BRCA2, ENSA, NAA25, ISG20L2, PSMG2, RPAP2, MRPL28, TRAIP, WDR26, SCFD1, CTR9,
NUDT4, MRPS9, RPS21, ANKRD36, CCT8, TSEN34, DIDO1, MRM2, CASC3, API5, MIOS, GLRX5, ARPC3, EP300, TIMMDC1, AQR, SOX9, DICER1, DYNLL1, MRPS22, PDCD6, COG8, BCAR1, PGD, MRTO4,
RPLP1, PKMYT1, TUBG1, OR2A1, TSPYL5, CDC40, CEP55, CDK11A, SMARCE1, MEPCE, DDX46, TGFBRAP1, ERAL1, PDCD6IP, LCE1C, SRRM1, DBF4, MRPL3, DPH6, EFL1, HNRNPA0, TAF4, USP8, UBIAD1, NHP2,
INO80, CPSF6, DNM1, TMEM127, CTNNBL1, ZNG1E, DIMT1, ENKD1, RPL17-C18orf32, POP1, DDX19A, POLE3, HAPSTR1, MRPL35, STON1-GTF2A1L, ANKRD39, NOM1, GLRX3, ATP5F1E, LINC02875, NBPF3, NDUFB8, SARNP, EXOC1, HOXC11,
ESS2, TCERG1, UQCRQ, C1QBP, MMP17, FPGT-TNNI3K, EXOSC7, MRPS12, TREML2, STX18, ILF3, MRPS7, ATP6V1E1, COX18, NDUFA8, FAM133B, CENPX, FRG2, COG2, EIF2B5, POLD2, STT3B, DRG1, PAGR1, SUMO2,
TAF1B, SRSF6, KLHL11, ADNP, LARS1, RTRAF, SLMAP, SKP1, SGO1, ICE2, UQCC1, COQ5, YTHDF2, HDAC3, ILF2, UTP23, PPA2, TGS1, RGP1, SDF2L1, WDR7, TACC3, COP1, MAP2K7, GFM1,
EIF2B4, ANKRD17, PSMG1, METRN, IGF2BP3, NELFE, SETX, TPM4, DHX36, NOPCHAP1, CSE1L, EPN3, ANKRD49, ERCC2, H2AC13, HAUS5, METTL17, DNAJA1, TRMT5, ASB4, ANAPC13, KDM2A, TADA2A, ZNF335, MRPL15,
DNTTIP2, DLG1, E2F6, RPAP3, INS, TAF2, ORC4, NDUFC1, INTS8, TOMM20, PCID2, RSRC2, MED4, CCAR1, WASHC3, YEATS4, CCP110, CDK6, HAO2, NPEPPS, GSTM4, RSPH10B2, COPZ1, MYL9, ANAPC10,
BPTF, TUBGCP6, NDUFV2, MRPL47, FNTA, CAST, METTL3, NUDCD3, DNAAF10, AIP, NDUFA5, SKA3, TFRC, NUFIP1, PRODH, MRPS35, TAPT1, ARHGEF11, IQCH, MRPS34, NKAPD1, MYO1H, INTS1, PPP2R2A, PHF12,
KIF14, ANAPC15, SNAP29, MRPL19, TFDP1, POU5F1B, TMEM97, EHMT1, PGS1, LAMTOR2, FBXO28, NPM3, H2AC18, NOC2L, PET117, IRS2, MITF, UBE2N, YTHDC1, SETDB1, TEDC2, VTI1B, MRPL40, PRPF18, RANBP2,
STK40, ZFTRAF1, NFE2L3, POP7, PFDN1, TNFRSF12A, PSMB7, BORCS5, NDUFA9, CDIPT, UBE2L3, MCM6, FAM219A, SLC35B1, NCAPH2, GTF2H2C, H2BC21, TUBA1B, RRP1, PIGH, PODXL, MRPL54, SYNGR1, COX6C, WDR25,
MRPL9, DIS3, ADRM1, TUBGCP4, NOL8, HOXD9, EMC1, NAT10, SDC1, TIMM13, H2BC3, MRPL51, ZNF676, ZNF254, SRRM2, IRX3, BIRC6, URM1, OIP5, UTP11, ESPN, PRPF40A, FAM32A, METAP1, PEDS1-UBE2V1,
TNNT2, BDP1, CEP97, ZNF492, GLIPR1L1, EP400, RPL29, AASDHPPT, KRT8, EEF1AKMT3, GCN1, ZC3H18, TXNL1, APC, KNL1, MST1, CPAMD8, LENG8, COPS3, FARS2, POLR3D, VPS37C, HLA-C, TEX10, TDP2,
TFB2M, ST20, CRLS1, ARHGAP11B, METTL14, HNRNPR, MRPL58, CSH2, USP1, AHCTF1, FDPS, MAD2L1, DDX51, TOP1, FPGS, ULBP3, INTS14, RCL1, MRPS28, MIDN, SEPHS1, GOLGA6L10, NUCB1, ING3, KRTAP4-7,
PSTK, LSM11, KRAS, HAUS8, SMUG1, RALGPS1, DDX11, PRKAR2A
